Glioblastoma Disruption Circadian Clock GSE134973 1
Homo sapiens, Enrichr library RNAseq Automatic GEO Signatures Human

Study: GSE134973
Set type: genes differentially expressed between conditions of a GEO RNA-seq study

Up-regulated or higher (250):
AASDHPPT, ABCE1, AC013461.1, ACACA, ACSL3, ADAM22, ADGRG6, ADORA1, AHCYL2, AKAP6, AL513122.2, ALDH3B1, ALDOC, ANGEL2, ANKRD28, AP1AR, ARK2N, ARL5A, ASNSD1, ATAD1, ATP1A3, ATP6V0E2, BCAT1, BOD1, BPNT2,
BRI3BP, BRIX1, BTBD1, BTN3A1, BYSL, C1GALT1C1, C5orf15, C5orf24, CAP2, CBR4, CCDC25, CCDC85B, CCNB3, CD164, CD24, CEP20, CH507-9B2.9, CHML, CKMT1A, CMPK1, COL16A1, COL4A6, COMMD2, CTD-3214H19.16, CYB5D1,
CYCS, DCAF17, DCLK1, DCN, DCTN6, DENND11, DIMT1, DIP2B, DLAT, DLG3, DNAL1, DR1, DTD2, DUS3L, DUSP10, EFR3A, EID2, EIF2S1, EIF5A, ENTPD1, FAM168B, FGF2, FGFBP3, FKBP1A, FKTN,
FSD1, FUT9, FZD3, GAR1, GFPT2, GLCE, GNAI1, GNAQ, GNB4, GNE, GNL3, GON7, GP1BA, GRPEL2, GTF2H2, H4C12, HAGHL, HAPSTR1, HES7, HINT3, HMGB1P5, HMGCR, HNRNPC, HNRNPR, HPDL,
HS2ST1, HSD11B2, HSP90AB1, HSPA9, HSPE1, ICAM3, IDH3A, IMPA1, JPH1, JUN, KICS2, KPNA4, L1CAM, LIMCH1, LMAN1, LMLN, LRRC17, LRRC59, LTBP4, LYAR, LYPLA1, LYSMD2, MAK16, MAP1B, MAP1LC3C,
MATK, MBLAC2, MBNL2, MBNL3, MID1IP1, MLLT11, MPLKIP, MRPL4, MRPS30, MTDH, MVD, MYC, NADK2, NAF1, NHLRC2, NKAIN1, NOLC1, NR1D2, NT5M, NTHL1, NTSR1, NUBPL, NUDT11, NUDT3, NUFIP1,
NUP155, OAS2, OTUD6B, PAQR3, PCNP, PCYT2, PFDN2, PHAX, PHB1, PJA2, PKIB, PLA2G3, PLA2G4A, PLAC9, PLS1, PM20D2, PMEPA1, PNPLA3, POLR3G, PPP1R14A, PPTC7, PRKD3, PRMT1, PROB1, PTGES3,
PWP1, PYCR1, PYGL, RAB2A, RAB30, RAB31, RAB33B, RAB39B, RAP1GAP2, RIDA, RP1-152L7.5, RP11-113D6.10, RPIA, RPL26L1, RPRML, RSAD1, S100A4, SAMD8, SAPCD2, SCN3A, SEPSECS, SERBP1, SET, SLC19A2, SLC25A30,
SLC7A11, SLC7A5, SMKR1, SOX11, SRP9, ST6GAL1, STARD4, STK38L, SYNGR3, TAF9, TCEAL8, TEX15, TFAM, THOC2, THOC6, TIMP3, TM4SF1, TMED7, TMEM167A, TMEM170A, TMEM263, TMOD3, TOMM20, TPD52, TRIM2,
TRMT1L, TRMT5, TSLIG3B, TSPYL4, TTBK1, TTL, TUBB, TUBB3, TUBB4A, UAP1, UBE2K, UBE2V2, UCHL5, UTP15, VXN, WDR12, WDR41, WIPF3, WNT10B, XYLT1, YIF1B, YIPF6, YWHAG, ZCCHC24, ZMYND8

Down-regulated or lower (250):
A2M, ABHD4, ACADVL, ADAM20P1, ADGRG1, ADIPOR1, AGO1, AGPAT3, ANKRD40, ANO6, APMAP, AQR, ARPC3, ATOSA, ATP1B2, ATP6AP1, ATP6V0D1, ATP6V0E1, ATXN7L3B, B4GALT1, B4GALT5, BACH2, BAHD1, BBC3, BCL2L11,
BEND7, BLOC1S2, BRAF, BTG2, C6orf163, CAMK2B, CAPRIN2, CARHSP1, CCDC90B, CCHCR1, CCNYL1, CD63, CDC25A, CDYL, CECR2, CHN1, CHURC1-FNTB, CLCN3, COPS7A, COX7C, CTSA, CYB5R1, CYFIP2, DAPK1, DCBLD1,
DLK1, DOLK, DUSP22, DUSP4, E2F7, EGR1, EIF1AXP1, EIF4E2, EIF4G3, ELOA, EOGT, EXOC7, FAM168A, FAM182B, FAM3C2P, FAXDC2, FBXW4, FBXW7, FCHO2, FKBP5, FNDC3B, FNDC5, FNIP1, GABBR1, GALNT10,
GAREM2, GBA1, GBF1, GCC2, GIT2, GM2A, GNPTAB, GOLGA4, GPR137B, GPRC5B, GRHL1, GRN, HDAC5, HERPUD1, HIVEP3, HSPA1A, ICMT, ILDR2, INTS14, ISCU, ITGA7, ITPR1, KDELR1, KDM3A, KDM5A,
LAMP1, LASP1, LMBR1L, LRRC8A, LZIC, MAPKAPK2, MARF1, MCM5, MED15, MERTK, MGAT4B, MGAT5, MLLT1, MRPS6, MRTFB, MT-CYB, MXD1, MXD4, MYO1E, NAV2, NCAM1, NCOA6, NEB, NEU1, NF2,
NFKBIZ, NKX1-2, NPEPPS, PCNX1, PCSK7, PFKFB3, PGAP6, PGM1, PHACTR4, PI4K2A, PIDD1, PLCD3, PLCG2, PMM1, PNRC2, PPP2R5C, PREX1, PRKAR2A, PSEN1, PTENP1, RAB12, RAB15, RAB40B, RABL6, RALBP1,
REC8, RFFL, RGL2, RGPD6, RHOU, RIBC1, RIPK1, RNF121, RNF169, RNF40, RP11-124L9.1, RP11-463D19.2, RP11-49K24.6, RP5-1022E24.6, RPRD2, RSPRY1, RTL1, RUBCN, S1PR3, SAR1B, SAT2, SCD5, SCFD1, SDC4, SEMA4D,
SENP2, SESN2, SGPL1, SIDT2, SKI, SLC27A3, SLC2A4RG, SLC33A1, SLC7A8, SMIM3, SPARC, SPATS2, SPECC1, SPRY4, SPSB4, SREK1, SRP14, SSTR3, ST3GAL2, STAT3, STX6, SULF2, SUN2, SYNRG, TCAIM,
TCTN2, TEAD3, TET2, TIAM1, TIMP1, TIMP2, TLE2, TM9SF2, TMBIM1, TMBIM6, TMEM121B, TMEM219, TMEM50B, TMEM63B, TNRC6A, TPP1, TRIM43, TRIP11, TSC1, TSPAN6, TSPYL2, TTYH1, TULP3, UBE3C, UBN2,
UCP2, USP28, VASH1, VPS16, WDR20, WEE1, WFS1, WSCD1, ZCCHC12, ZCCHC14, ZCCHC2, ZCRB1, ZFAND3, ZFP36L1, ZFYVE1, ZFYVE26, ZMYND15, ZNF107, ZNF436, ZNF516, ZNF596, ZNF79, ZNF853, ZNFX1, ZRANB1
